Organism: Homo sapiens
Source: Enrichr library LINCS L1000 Chem Pert
Set type: genes differentially expressed after treatment with a drug or compound
Resource: https://clue.io/

Up-regulated or higher (92):
- AASS (aminoadipate-semialdehyde synthase)
- ADARB1 (adenosine deaminase RNA specific B1)
- AGO2 (argonaute RISC catalytic component 2)
- ALDH3A1 (aldehyde dehydrogenase 3 family member A1)
- ALDH3B1 (aldehyde dehydrogenase 3 family member B1)
- ALDOB (aldolase, fructose-bisphosphate B)
- AMIGO2 (adhesion molecule with Ig like domain 2)
- AMT (aminomethyltransferase)
- AMZ2 (archaelysin family metallopeptidase 2)
- ANKRD12 (ankyrin repeat domain 12)
- APEH (acylaminoacyl-peptide hydrolase)
- APOBEC3G (apolipoprotein B mRNA editing enzyme catalytic subunit 3G)
- APOE (apolipoprotein E)
- ARHGAP35 (Rho GTPase activating protein 35)
- ATF1 (activating transcription factor 1)
- ATP11A (ATPase phospholipid transporting 11A)
- ATP5MJ (ATP synthase membrane subunit j)
- ATP8B4 (ATPase phospholipid transporting 8B4 (putative))
- B9D2 (B9 domain containing 2)
- BCL10 (BCL10 immune signaling adaptor)
- C5 (complement C5)
- CAPRIN1 (cell cycle associated protein 1)
- CASKIN2 (CASK interacting protein 2)
- CCNA2 (cyclin A2)
- CD44 (CD44 molecule (IN blood group))
- CD81 (CD81 molecule)
- CDH15 (cadherin 15)
- CDHR1 (cadherin related family member 1)
- CEP97 (centrosomal protein 97)
- CHMP1B (charged multivesicular body protein 1B)
- CLDN7 (claudin 7)
- CLEC16A (C-type lectin domain containing 16A)
- CLN3 (CLN3 lysosomal/endosomal transmembrane protein, battenin)
- CNPY2 (canopy FGF signaling regulator 2)
- COL1A1 (collagen type I alpha 1 chain)
- COX7C (cytochrome c oxidase subunit 7C)
- CPA2 (carboxypeptidase A2)
- DARS1 (aspartyl-tRNA synthetase 1)
- DLEC1 (DLEC1 cilia and flagella associated protein)
- DTL (denticleless E3 ubiquitin protein ligase adapter)
- EDA2R (ectodysplasin A2 receptor)
- EDEM3 (ER degradation enhancing alpha-mannosidase like protein 3)
- EGOT (eosinophil granule ontogeny transcript)
- EN1 (engrailed homeobox 1)
- EP300 (EP300 lysine acetyltransferase)
- EPHA2 (EPH receptor A2)
- ERBB3 (erb-b2 receptor tyrosine kinase 3)
- ERLIN1 (ER lipid raft associated 1)
- ESD (esterase D)
- GAP43 (growth associated protein 43)
- GFAP (glial fibrillary acidic protein)
- GYS1 (glycogen synthase 1)
- HNRNPH3 (heterogeneous nuclear ribonucleoprotein H3)
- HSPH1 (heat shock protein family H (Hsp110) member 1)
- ITM2B (integral membrane protein 2B)
- JPT2 (Jupiter microtubule associated homolog 2)
- KIF18B (kinesin family member 18B)
- LAP3 (leucine aminopeptidase 3)
- MELK (maternal embryonic leucine zipper kinase)
- MPC2 (mitochondrial pyruvate carrier 2)
- MVB12B (multivesicular body subunit 12B)
- NPEPL1 (aminopeptidase like 1)
- NPR2 (natriuretic peptide receptor 2)
- NQO2 (N-ribosyldihydronicotinamide:quinone dehydrogenase 2)
- PKP3 (plakophilin 3)
- PLXDC1 (plexin domain containing 1)
- PLXNA1 (plexin A1)
- PPFIBP2 (PPFIB scaffold protein 2)
- PPP1R14B (protein phosphatase 1 regulatory inhibitor subunit 14B)
- PRR5 (proline rich 5)
- PTK2B (protein tyrosine kinase 2 beta)
- RFPL2 (ret finger protein like 2)
- RFX1 (regulatory factor X1)
- RGS5 (regulator of G protein signaling 5)
- RPA1 (replication protein A1)
- RPL18 (ribosomal protein L18)
- SH3BP5 (SH3 domain binding protein 5)
- SIKE1 (suppressor of IKBKE 1)
- SLC22A1 (solute carrier family 22 member 1)
- SLC29A1 (solute carrier family 29 member 1 (Augustine blood group))
- SLC3A2 (solute carrier family 3 member 2)
- SMYD3 (SET and MYND domain containing 3)
- SNHG20 (small nucleolar RNA host gene 20)
- SOX11 (SRY-box transcription factor 11)
- SPACA9 (sperm acrosome associated 9)
- SPINK2 (serine peptidase inhibitor Kazal type 2)
- SPPL2B (signal peptide peptidase like 2B)
- SSTR3 (somatostatin receptor 3)
- SYNGR3 (synaptogyrin 3)
- TMEM258 (transmembrane protein 258)
- WASHC3 (WASH complex subunit 3)
- XBP1 (X-box binding protein 1)

Down-regulated or lower (60):
- COPZ1 (coat protein complex I subunit zeta 1)
- ELF4 (E74 like ETS transcription factor 4)
- CLK4 (CDC like kinase 4)
- CCL5 (C-C motif chemokine ligand 5)
- EHMT1 (euchromatic histone lysine methyltransferase 1)
- CFAP68 (cilia and flagella associated protein 68)
- PSMB10 (proteasome 20S subunit beta 10)
- COMMD8 (COMM domain containing 8)
- ARF1 (ARF GTPase 1)
- IL16 (interleukin 16)
- ZPBP (zona pellucida binding protein)
- ZP2 (zona pellucida glycoprotein 2)
- PRKCI (protein kinase C iota)
- BBS4 (Bardet-Biedl syndrome 4)
- STX4 (syntaxin 4)
- CAPN1 (calpain 1)
- CDC5L (cell division cycle 5 like)
- B4GALT7 (beta-1,4-galactosyltransferase 7)
- LEPR (leptin receptor)
- ZYX (zyxin)
- FGFR4 (fibroblast growth factor receptor 4)
- MARS1 (methionyl-tRNA synthetase 1)
- ITCH (itchy E3 ubiquitin protein ligase)
- EFNA4 (ephrin A4)
- ARHGEF17 (Rho guanine nucleotide exchange factor 17)
- ZNF84 (zinc finger protein 84)
- ACAA2 (acetyl-CoA acyltransferase 2)
- ZNRF4 (zinc and ring finger 4)
- KLHL22 (kelch like family member 22)
- ZNF839 (zinc finger protein 839)
- CDC42EP4 (CDC42 effector protein 4)
- H2BC8 (H2B clustered histone 8)
- TPD52L2 (TPD52 like 2)
- ZRSR2 (zinc finger CCCH-type, RNA binding motif and serine/arginine rich 2)
- ATP8B2 (ATPase phospholipid transporting 8B2)
- ZZEF1 (zinc finger ZZ-type and EF-hand domain containing 1)
- FXYD7 (FXYD domain containing ion transport regulator 7)
- CPOX (coproporphyrinogen oxidase)
- NHLRC2 (NHL repeat containing 2)
- ZSCAN12 (zinc finger and SCAN domain containing 12)
- HTR3A (5-hydroxytryptamine receptor 3A)
- SMNDC1 (survival motor neuron domain containing 1)
- ZNHIT1 (zinc finger HIT-type containing 1)
- ATP5PD (ATP synthase peripheral stalk subunit d)
- LDAH (lipid droplet associated hydrolase)
- POLR1HASP (POLR1H antisense, pseudogene)
- CMPK1 (cytidine/uridine monophosphate kinase 1)
- DNAH3 (dynein axonemal heavy chain 3)
- ZSCAN16 (zinc finger and SCAN domain containing 16)
- CHRNA2 (cholinergic receptor nicotinic alpha 2 subunit)
- ERLIN2 (ER lipid raft associated 2)
- DIPK2B (divergent protein kinase domain 2B)
- EYA2 (EYA transcriptional coactivator and phosphatase 2)
- FOLR1 (folate receptor alpha)
- NPAS2 (neuronal PAS domain protein 2)
- CTAG2 (cancer/testis antigen 2)
- CTSE (cathepsin E)
- BLVRA (biliverdin reductase A)
- IKBKE (inhibitor of nuclear factor kappa B kinase subunit epsilon)
- MTERF3 (mitochondrial transcription termination factor 3)

Gene set: CPC006 PL21 6H-nsc 95397-10.0
